CPC012 VCAP 24H-BRD-K56596360-10.0
Homo sapiens, Enrichr library LINCS L1000 Chem Pert

Set type: genes differentially expressed after treatment with a drug or compound
Resource: https://clue.io/

Up-regulated or higher (10):
BNIP3, ATN1, CNOT4, BMP2K, GYS1, BTC, COG7, ANAPC5, DDB2, AAK1

Down-regulated or lower (10):
- ACAA2 (acetyl-CoA acyltransferase 2)
- CACNA1I (calcium voltage-gated channel subunit alpha1 I)
- CLN8 (CLN8 transmembrane ER and ERGIC protein)
- COPZ1 (coat protein complex I subunit zeta 1)
- DLEC1 (DLEC1 cilia and flagella associated protein)
- DTNA (dystrobrevin alpha)
- DTX2 (deltex E3 ubiquitin ligase 2)
- IGFBP1 (insulin like growth factor binding protein 1)
- IPO7 (importin 7)
- KAT2B (lysine acetyltransferase 2B)
